Gene set: CPC016 MCF7 6H-vorinostat-10.0
Species: Homo sapiens
Database: Enrichr library LINCS L1000 Chem Pert
Set type: genes differentially expressed after treatment with a drug or compound
Resource: https://clue.io/

Up-regulated or higher (115):
- CCKBR (cholecystokinin B receptor)
- C1QB (complement C1q B chain)
- GRK6 (G protein-coupled receptor kinase 6)
- BEST2 (bestrophin 2)
- AURKA (aurora kinase A)
- BRD4 (bromodomain containing 4)
- AGPAT3 (1-acylglycerol-3-phosphate O-acyltransferase 3)
- MELK (maternal embryonic leucine zipper kinase)
- HTR5A (5-hydroxytryptamine receptor 5A)
- ATP6V0E1 (ATPase H+ transporting V0 subunit e1)
- CLU (clusterin)
- NPTN (neuroplastin)
- CEP68 (centrosomal protein 68)
- CD3E (CD3 epsilon subunit of T-cell receptor complex)
- NCR3 (natural cytotoxicity triggering receptor 3)
- MIA2 (MIA SH3 domain ER export factor 2)
- CCNA2 (cyclin A2)
- DBH (dopamine beta-hydroxylase)
- FCGR2C (Fc gamma receptor IIc (gene/pseudogene))
- BAX (BCL2 associated X, apoptosis regulator)
- KAT8 (lysine acetyltransferase 8)
- ZC3H7B (zinc finger CCCH-type containing 7B)
- LGR5 (leucine rich repeat containing G protein-coupled receptor 5)
- EPS8L1 (EPS8 signaling adaptor L1)
- PLPBP (pyridoxal phosphate binding protein)
- GINS3 (GINS complex subunit 3)
- NBR1 (NBR1 autophagy cargo receptor)
- CACNA1D (calcium voltage-gated channel subunit alpha1 D)
- ATP6V0A1 (ATPase H+ transporting V0 subunit a1)
- NEU2 (neuraminidase 2)
- OR1D2 (olfactory receptor family 1 subfamily D member 2)
- EIF3B (eukaryotic translation initiation factor 3 subunit B)
- AGPAT1 (1-acylglycerol-3-phosphate O-acyltransferase 1)
- NOTCH1 (notch receptor 1)
- DLEC1 (DLEC1 cilia and flagella associated protein)
- ABCC3 (ATP binding cassette subfamily C member 3)
- TFDP2 (transcription factor Dp-2)
- CCDC144A (coiled-coil domain containing 144A)
- MEIS3P1 (Meis homeobox 3 pseudogene 1)
- WWC2 (WW and C2 domain containing 2)
- ABR (ABR activator of RhoGEF and GTPase)
- CPNE6 (copine 6)
- H2AX (H2A.X variant histone)
- AKR1C2 (aldo-keto reductase family 1 member C2)
- AKAP9 (A-kinase anchoring protein 9)
- E2F3 (E2F transcription factor 3)
- CNPPD1 (cyclin Pas1/PHO80 domain containing 1)
- LHFPL6 (LHFPL tetraspan subfamily member 6)
- COPZ2 (coat protein complex I subunit zeta 2)
- RAB3GAP2 (RAB3 GTPase activating non-catalytic protein subunit 2)
- PTPRC (protein tyrosine phosphatase receptor type C)
- CYBB (cytochrome b-245 beta chain)
- BCL7C (BAF chromatin remodeling complex subunit BCL7C)
- PLS1 (plastin 1)
- IL22RA1 (interleukin 22 receptor subunit alpha 1)
- PAGR1 (PAXIP1 associated glutamate rich protein 1)
- CARD8 (caspase recruitment domain family member 8)
- ULK2 (unc-51 like autophagy activating kinase 2)
- GSTM1 (glutathione S-transferase mu 1)
- TBC1D1 (TBC1 domain family member 1)
- ARL4C (ARF like GTPase 4C)
- ARHGAP22 (Rho GTPase activating protein 22)
- MAP2K2 (mitogen-activated protein kinase kinase 2)
- ANK2 (ankyrin 2)
- CCNA1 (cyclin A1)
- NOP14-AS1 (NOP14 antisense RNA 1)
- MXI1 (MAX interactor 1, dimerization protein)
- C1QA (complement C1q A chain)
- SLC17A7 (solute carrier family 17 member 7)
- AP1S1 (adaptor related protein complex 1 subunit sigma 1)
- GTF2H3 (general transcription factor IIH subunit 3)
- MAP3K4 (mitogen-activated protein kinase kinase kinase 4)
- NFIB (nuclear factor I B)
- GHR (growth hormone receptor)
- ENSA (endosulfine alpha)
- CRISP1 (cysteine rich secretory protein 1)
- POU3F2 (POU class 3 homeobox 2)
- ETV2 (ETS variant transcription factor 2)
- OGFRL1 (opioid growth factor receptor like 1)
- BAP1 (BRCA1 associated deubiquitinase 1)
- CRH (corticotropin releasing hormone)
- AHCY (adenosylhomocysteinase)
- JMJD7 (jumonji domain containing 7)
- KAT2B (lysine acetyltransferase 2B)
- AGRN (agrin)
- COPS7B (COP9 signalosome subunit 7B)
- ABCA5 (ATP binding cassette subfamily A member 5)
- PRPF18 (pre-mRNA processing factor 18)
- ADAM23 (ADAM metallopeptidase domain 23)
- MTMR7 (myotubularin related protein 7)
- IL6ST (interleukin 6 cytokine family signal transducer)
- GADD45A (growth arrest and DNA damage inducible alpha)
- CD8B (CD8 subunit beta)
- CDKN2A (cyclin dependent kinase inhibitor 2A)
- CCND2 (cyclin D2)
- ITIH3 (inter-alpha-trypsin inhibitor heavy chain 3)
- BNIP3 (BCL2 interacting protein 3)
- COL1A1 (collagen type I alpha 1 chain)
- NTRK2 (neurotrophic receptor tyrosine kinase 2)
- COPS8 (COP9 signalosome subunit 8)
- STUM (stum, mechanosensory transduction mediator homolog)
- HAVCR1 (hepatitis A virus cellular receptor 1)
- DST (dystonin)
- ALG12 (ALG12 alpha-1,6-mannosyltransferase)
- CHD5 (chromodomain helicase DNA binding protein 5)
- SLC30A10 (solute carrier family 30 member 10)
- PLXDC1 (plexin domain containing 1)
- CHIT1 (chitinase 1)
- ARHGAP19 (Rho GTPase activating protein 19)
- IGF2R (insulin like growth factor 2 receptor)
- PLEKHH3 (pleckstrin homology, MyTH4 and FERM domain containing H3)
- CA5BP1 (carbonic anhydrase 5B pseudogene 1)
- KIF3B (kinesin family member 3B)
- DTNA (dystrobrevin alpha)
- PTPRO (protein tyrosine phosphatase receptor type O)

Down-regulated or lower (130):
- AASDHPPT (aminoadipate-semialdehyde dehydrogenase-phosphopantetheinyl transferase)
- ABLIM1 (actin binding LIM protein 1)
- ACO2 (aconitase 2)
- ADCY2 (adenylate cyclase 2)
- ADD3 (adducin 3)
- AGK (acylglycerol kinase)
- ALDOC (aldolase, fructose-bisphosphate C)
- AOX1 (aldehyde oxidase 1)
- ARHGAP25 (Rho GTPase activating protein 25)
- ARHGAP32 (Rho GTPase activating protein 32)
- ARHGEF12 (Rho guanine nucleotide exchange factor 12)
- ARHGEF17 (Rho guanine nucleotide exchange factor 17)
- ARID4B (AT-rich interaction domain 4B)
- ARIH2 (ariadne RBR E3 ubiquitin protein ligase 2)
- ASGR1 (asialoglycoprotein receptor 1)
- ASMT (acetylserotonin O-methyltransferase)
- ASPN (asporin)
- ATP2A3 (ATPase sarcoplasmic/endoplasmic reticulum Ca2+ transporting 3)
- ATP2C1 (ATPase secretory pathway Ca2+ transporting 1)
- ATP6V0C (ATPase H+ transporting V0 subunit c)
- ATP9A (ATPase phospholipid transporting 9A)
- ATXN7L1 (ataxin 7 like 1)
- B3GALT1 (beta-1,3-galactosyltransferase 1)
- B3GNT1
- BAZ2A (bromodomain adjacent to zinc finger domain 2A)
- BCLAF1 (BCL2 associated transcription factor 1)
- BEND5 (BEN domain containing 5)
- BMS1 (BMS1 ribosome biogenesis factor)
- CADM4 (cell adhesion molecule 4)
- CALM1 (calmodulin 1)
- CAMK2B (calcium/calmodulin dependent protein kinase II beta)
- CAPRIN1 (cell cycle associated protein 1)
- CASP1 (caspase 1)
- CASP3 (caspase 3)
- CBLB (Cbl proto-oncogene B)
- CCDC25 (coiled-coil domain containing 25)
- CCDC33 (coiled-coil domain containing 33)
- CCDC93 (CCC complex scaffolding subunit CCDC93)
- CCHCR1 (coiled-coil alpha-helical rod protein 1)
- CCL18 (C-C motif chemokine ligand 18)
- CD3G (CD3 gamma subunit of T-cell receptor complex)
- CD4 (CD4 molecule)
- CDC14B (cell division cycle 14B)
- CDK5RAP3 (CDK5 regulatory subunit associated protein 3)
- CHD3 (chromodomain helicase DNA binding protein 3)
- CHTOP (chromatin target of PRMT1)
- CLDN14 (claudin 14)
- CROCC (ciliary rootlet coiled-coil, rootletin)
- CSNK2A1 (casein kinase 2 alpha 1)
- CSPG5 (chondroitin sulfate proteoglycan 5)
- CTNND1 (catenin delta 1)
- CTRL (chymotrypsin like)
- CYP2A7P1 (cytochrome P450 family 2 subfamily A member 7 pseudogene 1)
- DAXX (death domain associated protein)
- DBP (D-box binding PAR bZIP transcription factor)
- DDX19A (DEAD-box helicase 19A)
- DICER1 (dicer 1, ribonuclease III)
- DKK3 (dickkopf Wnt signaling pathway inhibitor 3)
- DMAC2L (distal membrane arm assembly component 2 like)
- DNAJC4 (DnaJ heat shock protein family (Hsp40) member C4)
- DSP (desmoplakin)
- EIF1 (eukaryotic translation initiation factor 1)
- EIF5A (eukaryotic translation initiation factor 5A)
- ELAVL1 (ELAV like RNA binding protein 1)
- ELF5 (E74 like ETS transcription factor 5)
- ELK4 (ETS transcription factor ELK4)
- ENPP1 (ectonucleotide pyrophosphatase/phosphodiesterase 1)
- ERAP1 (endoplasmic reticulum aminopeptidase 1)
- FBRS (fibrosin)
- FBXO11 (F-box protein 11)
- FGA (fibrinogen alpha chain)
- FGFR2 (fibroblast growth factor receptor 2)
- FKBP4 (FKBP prolyl isomerase 4)
- FLJ13224 (uncharacterized LOC79857)
- FN1 (fibronectin 1)
- GAR1 (GAR1 ribonucleoprotein)
- GGCX (gamma-glutamyl carboxylase)
- GINS1 (GINS complex subunit 1)
- GNPAT (glyceronephosphate O-acyltransferase)
- GNPDA1 (glucosamine-6-phosphate deaminase 1)
- GPR161 (G protein-coupled receptor 161)
- HADHA (hydroxyacyl-CoA dehydrogenase trifunctional multienzyme complex subunit alpha)
- HEXA (hexosaminidase subunit alpha)
- HLA-DMA (major histocompatibility complex, class II, DM alpha)
- HLA-DRA (major histocompatibility complex, class II, DR alpha)
- HMG20B (high mobility group 20B)
- HNRNPDL (heterogeneous nuclear ribonucleoprotein D like)
- HS3ST1 (heparan sulfate-glucosamine 3-sulfotransferase 1)
- HSP90AB1 (heat shock protein 90 alpha family class B member 1)
- IFNA2 (interferon alpha 2)
- JMJD6 (jumonji domain containing 6, arginine demethylase and lysine hydroxylase)
- KCND3 (potassium voltage-gated channel subfamily D member 3)
- LINC01565 (long independently transcribed non-coding RNA 1565)
- LPGAT1 (lysophosphatidylglycerol acyltransferase 1)
- MACF1 (microtubule actin crosslinking factor 1)
- METRN (meteorin, glial cell differentiation regulator)
- MNAT1 (MNAT1 component of CDK activating kinase)
- MOG (myelin oligodendrocyte glycoprotein)
- NOC2L (NOC2 like nucleolar associated transcriptional repressor)
- NOSIP (nitric oxide synthase interacting protein)
- NUP93 (nucleoporin 93)
- NUSAP1 (nucleolar and spindle associated protein 1)
- P2RY13 (purinergic receptor P2Y13)
- PCM1 (pericentriolar material 1)
- POLR1HASP (POLR1H antisense, pseudogene)
- PRR15L (proline rich 15 like)
- RFX5 (regulatory factor X5)
- SESN1 (sestrin 1)
- SMNDC1 (survival motor neuron domain containing 1)
- STAT5B (signal transducer and activator of transcription 5B)
- TBC1D31 (TBC1 domain family member 31)
- TCERG1 (transcription elongation regulator 1)
- TMCO1 (transmembrane and coiled-coil domains 1)
- TRAPPC6A (trafficking protein particle complex subunit 6A)
- TUBB6 (tubulin beta 6 class V)
- USP14 (ubiquitin specific peptidase 14)
- ZNF783 (zinc finger protein 783)
- ZNF839 (zinc finger protein 839)
- ZNF84 (zinc finger protein 84)
- ZNHIT1 (zinc finger HIT-type containing 1)
- ZNHIT2 (zinc finger HIT-type containing 2)
- ZNHIT6 (zinc finger HIT-type containing 6)
- ZNRF4 (zinc and ring finger 4)
- ZP2 (zona pellucida glycoprotein 2)
- ZPBP (zona pellucida binding protein)
- ZRSR2 (zinc finger CCCH-type, RNA binding motif and serine/arginine rich 2)
- ZSCAN12 (zinc finger and SCAN domain containing 12)
- ZSCAN16 (zinc finger and SCAN domain containing 16)
- ZYX (zyxin)
- ZZEF1 (zinc finger ZZ-type and EF-hand domain containing 1)
